Organism: Homo sapiens
Source: Harmonizome dataset CMAP Signatures of Differentially Expressed Genes for Small Molecules
Set type: small molecule perturbation
Association: gene-small molecule associations by differential expression of gene following small molecule perturbation
Measurement: gene expression by microarray

Increased expression (100):
A4GALT, ACOT11, ACRV1, ADH7, ADPRH, AKR1C2, BAZ2A, BCL2, CACNA1G, CCDC71, CCNO, CDK10, CEBPA, CISH, COL10A1, COL6A1, CUL5, CYTH1, DHRS2, DNAJA4, DOHH, DPF1, ELAC2, EMC3, EML3,
EPS8L1, ETV6, FAM110B, FBXO31, FGF5, FH, FHIT, GNL3LP1, GYG2, HERC3, IFNA14, IL36RN, ING4, INO80D, INPP4A, IQCK, KAT2A, KCNE2, KCNJ5, KMT5A, LAMC3, LEF1, LEPROT, LINC00115, LIPE,
LMNB1, LOC100287590, LOC157562, MMP10, MRAS, MTUS1, NCBP1, NIPAL2, PAFAH2, PAWR, PCYT1A, PLEK, PLXND1, PPARD, PRKAR2A, PRY, PTPN11, PTPN12, RAD51, RARB, RASGRF1, RBMS2, RGS5, RNF6, RNGTT,
RRH, RUNX1T1, SCARB1, SGCD, SHMT1, SIT1, SLC18A2, SLC34A2, SNAPC4, SOS2, SP1, SPARC, SPIB, SPRR2B, SULT4A1, TACR1, THNSL1, TMPRSS2, TRIM2, TUBA3C, TXK, WFDC2, ZCCHC4, ZNF219, ZSCAN18

Decreased expression (99):
- CD101 (CD101 molecule)
- TCTN2 (tectonic family member 2)
- NACA2 (nascent polypeptide associated complex subunit alpha 2)
- PORCN (porcupine O-acyltransferase)
- SLC12A7 (solute carrier family 12 member 7)
- LRRC37A3 (leucine rich repeat containing 37 member A3)
- LAX1 (lymphocyte transmembrane adaptor 1)
- PLEKHF1 (pleckstrin homology and FYVE domain containing 1)
- SLC35C1 (solute carrier family 35 member C1)
- FMO4 (flavin containing dimethylaniline monoxygenase 4)
- EN2 (engrailed homeobox 2)
- ZNF669 (zinc finger protein 669)
- OLFML3 (olfactomedin like 3)
- F3 (coagulation factor III, tissue factor)
- KDM5C (lysine demethylase 5C)
- LOC202181
- MFHAS1 (multifunctional ROCO family signaling regulator 1)
- ZFHX3 (zinc finger homeobox 3)
- FAM186A (family with sequence similarity 186 member A)
- LOC729164
- RELB (RELB proto-oncogene, NF-kB subunit)
- PHKG2 (phosphorylase kinase catalytic subunit gamma 2)
- EFNB1 (ephrin B1)
- MTHFSD (methenyltetrahydrofolate synthetase domain containing)
- CDH7 (cadherin 7)
- MRNIP (MRN complex interacting protein)
- ARHGEF16 (Rho guanine nucleotide exchange factor 16)
- TRAPPC14 (trafficking protein particle complex subunit 14)
- KLF3 (KLF transcription factor 3)
- DECR2 (2,4-dienoyl-CoA reductase 2)
- AXIN1 (axin 1)
- RNF122 (ring finger protein 122)
- XRCC3 (X-ray repair cross complementing 3)
- GTF2A1 (general transcription factor IIA subunit 1)
- MX1 (MX dynamin like GTPase 1)
- PRICKLE3 (prickle planar cell polarity protein 3)
- MICAL3 (microtubule associated monooxygenase, calponin and LIM domain containing 3)
- TNFRSF8 (TNF receptor superfamily member 8)
- NCS1 (neuronal calcium sensor 1)
- WDR33 (WD repeat domain 33)
- CHRNB1 (cholinergic receptor nicotinic beta 1 subunit)
- P2RY6 (pyrimidinergic receptor P2Y6)
- SYNPO (synaptopodin)
- H2BC17 (H2B clustered histone 17)
- FBXL7 (F-box and leucine rich repeat protein 7)
- TPCN1 (two pore segment channel 1)
- ATAT1 (alpha tubulin acetyltransferase 1)
- RUNDC3B (RUN domain containing 3B)
- WNT10B (Wnt family member 10B)
- STARD13 (StAR related lipid transfer domain containing 13)
- LOC390998
- FHOD1 (formin homology 2 domain containing 1)
- YEATS2 (YEATS domain containing 2)
- ASPHD1 (aspartate beta-hydroxylase domain containing 1)
- ABCC6 (ATP binding cassette subfamily C member 6)
- ARMC6 (armadillo repeat containing 6)
- JUNB (JunB proto-oncogene, AP-1 transcription factor subunit)
- HDAC5 (histone deacetylase 5)
- MBL1P (mannose binding lectin 1, pseudogene)
- ABCA7 (ATP binding cassette subfamily A member 7)
- GJA8 (gap junction protein alpha 8)
- CCDC85C (coiled-coil domain containing 85C)
- C3 (complement C3)
- GABBR1 (gamma-aminobutyric acid type B receptor subunit 1)
- ARRB2 (arrestin beta 2)
- NOL12 (nucleolar protein 12)
- ADAM2 (ADAM metallopeptidase domain 2)
- SCGB2A2 (secretoglobin family 2A member 2)
- RBFOX1 (RNA binding fox-1 homolog 1)
- GUSBP3 (GUSB pseudogene 3)
- PDZK1 (PDZ domain containing 1)
- ZNF510 (zinc finger protein 510)
- ODF2 (outer dense fiber of sperm tails 2)
- ZNF816 (zinc finger protein 816)
- PLPPR4 (phospholipid phosphatase related 4)
- PLA2G1B (phospholipase A2 group IB)
- GPATCH3 (G-patch domain containing 3)
- MFGE8 (milk fat globule EGF and factor V/VIII domain containing)
- TMEM209 (transmembrane protein 209)
- TRAIP (TRAF interacting protein)
- SPSB1 (splA/ryanodine receptor domain and SOCS box containing 1)
- MAPK12 (mitogen-activated protein kinase 12)
- OR7E47P (olfactory receptor family 7 subfamily E member 47 pseudogene)
- BAAT (bile acid-CoA:amino acid N-acyltransferase)
- MXRA8 (matrix remodeling associated 8)
- ABTB2 (ankyrin repeat and BTB domain containing 2)
- BAHD1 (bromo adjacent homology domain containing 1)
- FKRP (fukutin related protein)
- FUT1 (fucosyltransferase 1 (H blood group))
- ASH1L (ASH1 like histone lysine methyltransferase)
- TMEM53 (transmembrane protein 53)
- RIBC2 (RIB43A domain with coiled-coils 2)
- CXCL3 (C-X-C motif chemokine ligand 3)
- SETD1A (SET domain containing 1A, histone lysine methyltransferase)
- ZFP30 (ZFP30 zinc finger protein)
- HOXA1 (homeobox A1)
- PID1 (phosphotyrosine interaction domain containing 1)
- CDC42EP1 (CDC42 effector protein 1)
- NUP62CL (nucleoporin 62 C-terminal like)

Gene list: tolbutamide-4540
